BRD-K50140147_NVP-TAE684_HT29_24_h_1.11_um
Homo sapiens, Harmonizome dataset LINCS L1000 CMAP Signatures of Differentially Expressed Genes for Small Molecules

Set type: small molecule perturbation
Association: gene-small molecule associations by differential expression of gene following small molecule perturbation
Measurement: gene expression by L1000 assay

Increased expression (137):
1060P11.3, ABCC3, ADGRF5, AGR2, ANK3, ANXA4, ARL6IP5, ATP9A, BAZ2B, BCAS1, BNIP3L, BTG1, CCNG1, CCNG2, CCNI, CD24, CD55, CDIPT, CDKN1C, CEACAM5, CEACAM6, CHPT1, CLIC3, CST3, CTSA,
CXCL14, CYFIP2, DAB2, DAPK1, DDX3Y, DYNLRB1, DYNLT3, ERBB2, ERBB3, FOLR1, FOXO4, FXYD2, GABARAPL2, GOLGA8A, GOLGA8H, GPX3, GSN, H2BC5, HBP1, HLA-E, HSD17B11, IARS2, IDS, IGBP1, JUN,
KBTBD11, KLHL24, KRT18, KRT20, LCN2, LEPROT, LRP10, LY75, MACF1, MAF, MAOA, MAP1LC3B, MARCKSL1, MET, MMP7, MS4A3, MUC13, MUC2, MVP, NNMT, NPDC1, NUPR1, ORAI3, PAWR, PCCA,
PDGFC, PDK4, PDZK1IP1, PGLS, PIK3IP1, PINK1, PKP4, PLAAT3, PLCB4, PNRC1, POF1B, POLD4, PROM1, PSMB8, PYCARD, QPCT, RAB40B, RABAC1, RAP1GAP, RARRES1, REG1A, RETREG1, RNASE1, RNF128, RPS4Y1,
SAT1, SCNN1A, SEL1L3, SELENOP, SERF2, SFXN3, SIDT2, SLC3A1, SLC44A4, SLC4A4, SLC67A1, SOS2, SOX4, SPINK4, STXBP1, SULT1A1, TCN1, TFF1, TFF3, TFPI, TIMP1, TNFSF10, TOX3, TPM1, TPP1,
TRIM8, TSC22D3, TSPAN1, TSPAN31, TSPAN8, TUBA1A, TXNIP, VAT1, VIM, WDTC1, WIPI1, ZNF91

Decreased expression (94):
- ATAD2 (ATPase family AAA domain containing 2)
- BCAT1 (branched chain amino acid transaminase 1)
- BIRC5 (baculoviral IAP repeat containing 5)
- BTG3 (BTG anti-proliferation factor 3)
- C1QBP (complement C1q binding protein)
- CA2 (carbonic anhydrase 2)
- CCNA2 (cyclin A2)
- CCNF (cyclin F)
- CDC25A (cell division cycle 25A)
- CDC6 (cell division cycle 6)
- CDC7 (cell division cycle 7)
- CDCA4 (cell division cycle associated 4)
- CDK1 (cyclin dependent kinase 1)
- CENPN (centromere protein N)
- CENPU (centromere protein U)
- CHEK2 (checkpoint kinase 2)
- COL5A1 (collagen type V alpha 1 chain)
- COL6A1 (collagen type VI alpha 1 chain)
- COL6A2 (collagen type VI alpha 2 chain)
- CSE1L (chromosome segregation 1 like)
- CTNNAL1 (catenin alpha like 1)
- DBF4 (DBF4-CDC7 kinase regulatory subunit)
- DLGAP5 (DLG associated protein 5)
- DLK1 (delta like non-canonical Notch ligand 1)
- DPT (dermatopontin)
- DTL (denticleless E3 ubiquitin protein ligase adapter)
- DUSP5 (dual specificity phosphatase 5)
- EIF4A1 (eukaryotic translation initiation factor 4A1)
- EIF5A (eukaryotic translation initiation factor 5A)
- ESR1 (estrogen receptor 1)
- EZH2 (enhancer of zeste 2 polycomb repressive complex 2 subunit)
- FANCI (FA complementation group I)
- FEN1 (flap structure-specific endonuclease 1)
- FOSL1 (FOS like 1, AP-1 transcription factor subunit)
- FOXM1 (forkhead box M1)
- GAL (galanin and GMAP prepropeptide)
- GINS1 (GINS complex subunit 1)
- GINS2 (GINS complex subunit 2)
- H2AX (H2A.X variant histone)
- HLA-DQA1 (major histocompatibility complex, class II, DQ alpha 1)
- HLA-DQB1 (major histocompatibility complex, class II, DQ beta 1)
- HMGB2 (high mobility group box 2)
- HSPA14 (heat shock protein family A (Hsp70) member 14)
- IGHM (immunoglobulin heavy constant mu)
- LIG1 (DNA ligase 1)
- LMNB1 (lamin B1)
- LTF (lactotransferrin)
- MCM10 (minichromosome maintenance 10 replication initiation factor)
- MCM2 (minichromosome maintenance complex component 2)
- MCM3 (minichromosome maintenance complex component 3)
- MCM4 (minichromosome maintenance complex component 4)
- MCM5 (minichromosome maintenance complex component 5)
- MCM6 (minichromosome maintenance complex component 6)
- MELK (maternal embryonic leucine zipper kinase)
- MYBL2 (MYB proto-oncogene like 2)
- NIBAN1 (niban apoptosis regulator 1)
- NUP210 (nucleoporin 210)
- OAT (ornithine aminotransferase)
- ODC1 (ornithine decarboxylase 1)
- PAICS (phosphoribosylaminoimidazole carboxylase and phosphoribosylaminoimidazolesuccinocarboxamide synthase)
- PBK (PDZ binding kinase)
- PDSS1 (decaprenyl diphosphate synthase subunit 1)
- PFN2 (profilin 2)
- PNP (purine nucleoside phosphorylase)
- POLE2 (DNA polymerase epsilon 2, accessory subunit)
- PON3 (paraoxonase 3)
- PPAT (phosphoribosyl pyrophosphate amidotransferase)
- PPIF (peptidylprolyl isomerase F)
- PPP1R3C (protein phosphatase 1 regulatory subunit 3C)
- PRC1 (protein regulator of cytokinesis 1)
- PRMT1 (protein arginine methyltransferase 1)
- PTGS1 (prostaglandin-endoperoxide synthase 1)
- RAD51 (RAD51 recombinase)
- RANBP1 (RAN binding protein 1)
- RDX (radixin)
- RFC2 (replication factor C subunit 2)
- RFC3 (replication factor C subunit 3)
- RRM2 (ribonucleotide reductase regulatory subunit M2)
- SLC43A3 (solute carrier family 43 member 3)
- SMC1A (structural maintenance of chromosomes 1A)
- SPON1 (spondin 1)
- SRM (spermidine synthase)
- SRSF7 (serine and arginine rich splicing factor 7)
- SUV39H1 (SUV39H1 histone lysine methyltransferase)
- TFRC (transferrin receptor)
- TK1 (thymidine kinase 1)
- TMPO (thymopoietin)
- TOP2A (DNA topoisomerase II alpha)
- TRIP13 (thyroid hormone receptor interactor 13)
- TYMS (thymidylate synthetase)
- UBE2C (ubiquitin conjugating enzyme E2 C)
- UCHL5 (ubiquitin C-terminal hydrolase L5)
- VRK1 (VRK serine/threonine kinase 1)
- XIST (X inactive specific transcript)
